Gene list: CPC005 MCF7 6H-sdm25n hydrochloride-10.0
Species: Homo sapiens
Database: Enrichr library LINCS L1000 Chem Pert
Set type: genes differentially expressed after treatment with a drug or compound
Resource: https://clue.io/

Up-regulated or higher (9):
ARHGAP33, AAGAB, DEFB1, DCAF8, NOTCH1, HBB, DNAJA2, OXA1L, KLF3-AS1

Down-regulated or lower (14):
ALDH9A1, ALDOA, BEX4, CLEC1B, ECEL1, EML3, HMOX1, NPAS2, ZNF787, ZNF79, ZNHIT3, ZSCAN18, ZSCAN2, ZWILCH
